BRD-K49865102_PD-0325901_HCC515_24_h_0.12_um
Homo sapiens, Harmonizome dataset LINCS L1000 CMAP Signatures of Differentially Expressed Genes for Small Molecules

Set type: small molecule perturbation
Association: gene-small molecule associations by differential expression of gene following small molecule perturbation
Measurement: gene expression by L1000 assay

Increased expression (244):
1060P11.3, AAMDC, ABCB1, ACKR3, ACTA2, ADM, AGTR1, AKR1B10, AKR1C1, AKR1C2, AKR1C3, ALDH1A1, ALDH3A1, AMACR, AMDHD2, ANGPT1, ANOS1, ANXA2, AOX1, ARL6IP5, ASRGL1, ASS1, ATP6V0E1, BLVRB, BPGM,
C1QA, C1QB, C3, C5, CA12, CAPN1, CASP7, CCN3, CD14, CD24, CD59, CDH1, CEBPD, CELF2, CES1, CFB, CFD, CLDN10, CLU, CP, CPA3, CPD, CRIP1, CRYAB, CXCL5,
CYB5A, CYBA, CYP1A1, CYP1B1, CYP4B1, DAB2, DDX3Y, DEFB1, DHCR24, DHRS7, DLG5, DNAJC12, DPP4, DSP, DUSP3, EFNA1, EGFL6, EIF1AY, F12, FBXL5, FGA, FGB, FGFR4, FGG, FLRT3,
FNDC3B, FOLR1, FOXO3, FTH1, FXYD2, FXYD3, GALNT7, GATM, GC, GJA1, GLS, GOLPH3, GPX3, H1-2, H2AC6, H2BC12, H2BC5, HBB, HLA-DRA, HMGCS1, HMOX1, HP, HSPB1, HSPB8, HTATIP2,
IDH1, IFI27, IFI6, IFIT1, IFITM1, IFITM2, IGFBP2, IL17RB, ITGAV, KCNH2, KCNJ16, KDM5D, KLK5, KRT19, KRT7, LBP, LCN2, LDOC1, LGALS3, LITAF, LTBP3, LTF, MAGED2, MAN1A1, MATN2,
ME1, MEIS2, MID1, MMP7, MSMB, MTSS1, MUC1, MUC16, MVP, MX2, MXRA5, MYL9, MYLK, NEBL, NEFH, NHERF1, NNMT, NOTCH1, NPIPB3, NPY1R, NTS, NUPR1, OPN3, ORM1, P4HTM,
PAPSS2, PCP4, PDCD4, PDGFD, PDZD2, PDZK1, PDZK1IP1, PEG3, PGGHG, PIEZO2, PIK3R1, PIK3R3, PLAGL1, PLIN2, PRDX2, PROM1, PRSS23, PXDN, PYCARD, QPCT, QPRT, RARRES1, RARRES2, RBP1, REEP1,
RETREG1, RHOB, RNASE1, RPS4Y1, S100A10, S100A14, S100A7, S100A8, S100A9, S100P, SC5D, SCARB1, SCD, SCG2, SCGB1A1, SCN3A, SCNN1A, SEL1L3, SELENBP1, SELENOP, SELL, SERPINA3, SFN, SFTPD, SLC11A2,
SLC15A2, SLC16A4, SLC1A1, SLC2A10, SLC34A2, SLC35A3, SLPI, SMARCA1, SNAP25, SORD, SPINK1, SPON2, ST3GAL5, STAT1, STMN2, SULT1A1, SYBU, SYT1, TACSTD2, TGFBR3, TGM2, TJP2, TM4SF4, TM7SF2, TMEM97,
TNFSF10, TNS1, TPD52L1, TSPAN13, TTC39A, TXNIP, UCHL1, UCP2, UGDH, VAMP8, VAT1, VAV3, VGLL1, VTCN1, WDR6, WFDC2, XBP1, ZIC1, ZNF91

Decreased expression (199):
GEM PHLDA1 CXCL10 CCND1 IL7R DPYSL3 UBE2S CXCL9 CLC PTX3 ANXA5 ANXA1 GINS1 PRKAG2 SFRP1 PLAUR KRT13 PHLDA2 RGS1 CCP110 AK4 GALNT3 CD52 HLA-DQB1 CHI3L1
DTL KLF4 PDE4B DKK3 MAL FZD10 BASP1 PLN PSRC1 PLK1 PSPH ISLR SRPK1 TPI1 MMP9 EGFR S100A12 FSD1 THBD LYZ CCNF CLEC2B GAL ANXA3 IER2
TUBA4A IGHM CD9 CDC42 PPARG CXCL1 HK2 PRKAR2B ATF3 RASGRP1 F3 STC1 TLR4 GZMA NIBAN1 G0S2 NRGN IL13RA2 CYTL1 PMP22 RGS2 RGS4 ZEB1 CHIC2 ESPL1
FLRT2 MAP4K4 YKT6 PLEKHM1 NET1 AUTS2 CA2 YWHAE CTSZ NOP2 CCNA2 EGR3 MELK CDCA4 ETV1 EMP1 EPCAM PLAT MKI67 NT5E SLC5A3 HMGB2 EPHA3 MMP12 CXCL3
PDLIM3 HBEGF RAPGEF5 SPRY1 DUSP4 F2RL1 EPHA2 SYNJ2 MAD2L1 DUSP6 GPER1 RFC2 C7 STX1A COL9A3 ANK2 ANP32E RASSF2 EIF4E TCF21 GNG11 GLI2 FBXO21 MARCKS UAP1
CALR IDO1 NR1H2 TUBB2A AXL DSG2 DKK1 SGK1 FXYD6 SLCO4A1 WSB2 CENPU PRG2 CXCL14 CRELD2 SRGN BIRC5 CCL19 PDGFRA FABP5 GOLGA8A ARL4C CRYBG1 LSM5 HNMT
CSRP1 NETO2 DPYSL2 ENO2 CTNND1 RAD51AP1 DDX21 FBXO28 DST RPIA SPARC PCNA AQP3 HPCAL1 HOPX PRNP PLAU DEFA4 FERMT1 NFIB NEFL KIF14 RND3 EIF5 CENPE
RGS5 EFEMP1 SPRY2 ETS2 HLA-DPA1 KCNN4 SLC16A3 MTA1 MAFF SOBP CHST2 HIRA VCAN MNDA TMEM158 IER3 SOX9 XIST MYH11 MPO RRM2 FOSL1 CDCA3 TOP2A
